Set: AE-97-TS20_1uM
Species: Homo sapiens
Database: Harmonizome dataset NIBR DRUG-seq U2OS MoA Box Gene Expression Profiles
Description: Dose=1uM, Nicorandil, Natriuretic peptide receptor A agonist;Nitrate;Vasodilator;K(ATP) Channel Activators targeting NPR1 (Novartis, 47528)
Link: https://pubchem.ncbi.nlm.nih.gov/compound/47528
Set type: drug perturbation
Association: gene-drug perturbation associations by differential expression of gene following drug perturbation
Measurement: gene expression by RNA-seq

Increased expression (4):
- TRAP1 (TNF receptor associated protein 1)
- NME1-NME2 (NME1-NME2 readthrough)
- DAD1 (defender against cell death 1)
- PPDPF (pancreatic progenitor cell differentiation and proliferation factor)
